Organism: Mus musculus
Source: Enrichr library TF-LOF Expression from GEO
Set type: genes differentially expressed after knockdown, knockout, mutation or overexpression of the named gene
Resource: http://www.ncbi.nlm.nih.gov/geo/

Up-regulated or higher (106):
2210409D07Rik, Abce1, Akirin1, Akr1a1, Ankrd49, Atl3, Atp6v0b, AU022252, AV228095, Bahcc1, Btbd19, Btf3l4, Ccdc47, Cdk13, Cdkn1a, Cfl1, Chchd10, Crbn, Cstf2t, Ctps1, Czib, Ddah1, Ddx19b, Dgkz, Dhx15,
Dnajc6, Dock7, Ebna1bp2, Efcab14, Eps15, Fkbp9, Got1, Hmgcs1, Hnrnpa3, Hspa12a, Ipo9, Itgb3bp, Kcnk5, Kti12, Lemd1, LOC100505173, Lrrc42, Mageb16, Magoh, Maip1, Maoa, Map3k7, Mast2, Mesd, Mest,
Mllt11, Mybpc1, Mycl, Ndufs5, Nrdc, Oma1, Osbpl9, Pabpc4, Pbx1, Pdha1, Pdhb, Pfas, Pggt1b, Pgrmc1, Plaa, Pola1, Ppcs, Ppih, Pramel13, Cap1, Ptprf, Rabl3, Rbm26, Rgs11, Rlf,
Rpl39l, Rps8, Sec16a, Sf3b2, Sh2d5, Slc16a6, Slc25a28, Slc2a1, Slc38a4, Slc9b1, Ssbp3, Stil, Sulf1, Tcea1, Tex13b, Tfap2a, Tm2d1, Tmem69, Tnks, Toe1, Ttc5, Tuba3a, U2surp, Uqcrh, Urod,
Ybx1, Ywhaz, Zfp105, Zfp507, Zfp612, Zyg11a

Gene set: rara 21911359 f9 teratocarcinoma lof mouse gpl1261 gds4294
Study: GDS4294
